Organism: Homo sapiens
Source: Harmonizome dataset Tahoe Therapeutics Tahoe 100M Perturbation Atlas
Set type: drug perturbation
Association: gene-drug perturbation associations by differential expression of gene following drug perturbation
Measurement: gene expression by RNA-seq

Increased expression (100):
IGFBP3, CDH13, GOLGB1, RPS6, HSP90B1, ZSWIM6, RPS8, ALCAM, PDLIM5, RND3, B2M, MTDH, RPS3, TTC3, FTL, RPL37A, ATF4, MBNL1, HSP90AA1, VEGFA, HDAC9, TGFBI, IFI6, SP100, SQSTM1,
LDHA, TPT1, RPS2, TMEM158, RPL35A, AKAP9, RABGEF1, NALF1, FNIP1, GFPT1, PGM3, GLRX, AGO3, BRD2, VCL, ANKHD1, RPL11, HERC4, RPS13, ZBTB38, EFNA5, INTS6, RPL13A, SPOCK1, RPS12,
TLE4, PPP1R15A, HM13, RPL37, STC2, HIVEP2, MACF1, DSTN, GOLGA4, KTN1, EXT1, NUCB2, NFAT5, ITGA2, HSPA9, ANKRD11, RPL9, DNAJA1, KPNA4, TBCA, PSMA7, RPL31, EIF2S2, PPIB, PAPOLA,
CDK13, PRPF40A, ZNF644, YARS1, SCFD1, CALM2, HUWE1, GDI2, RAD50, ATP2B1, EEF1D, OPTN, FERMT2, LARS1, EIF5B, DNAJC3, RALY, BNIP3, TMED2, TRIP11, KPNB1, PDCD5, MYO1E, GBE1, RASSF8

Decreased expression (100):
FN1, COL1A1, COL6A3, HSPA5, TMSB10, CD44, UBC, COL1A2, AHNAK, TRIO, MT2A, SPARC, SERPINE1, TIMP3, VIM, MYH9, PLOD2, MT1X, INHBA, GAPDH, PSD3, CALU, HSP90AB1, ATP13A3, KLF7,
CXCL8, YWHAZ, COL5A1, TMSB4X, ITGA5, SMAD3, LOXL2, LOC112694756, FBN1, TFPI, CANX, ENO1, PKM, VCAN, PTMA, NDRG1, ITGB1, SOD2, LTBP1, ELL2, FNDC3B, APP, ARRDC3, DPYD, F3,
P4HB, POSTN, EIF4A1, LOX, EEF2, PLEC, HMGA2, ADAM9, DOCK5, ICAM1, COL7A1, DPYSL2, COL4A1, TNIP1, PDIA4, DPYSL3, S100A6, DLG1, FLNA, UBR5, JUN, PDE10A, CLIC4, PABPC1, MARCKS,
ACTN4, ANTXR2, FAT1, TM4SF1, RLF, ZNF292, SBF2, NRP1, AFAP1, TAGLN2, RUNX1, MTSS1, STC1, SLC6A6, MYO9B, HAS2, IL6, PARP14, HDLBP, PAPPA, RAD21, ADAMTS6, FSTL1, LMAN1, NPEPPS

Set: LY2090314_HS-578T
LY2090314 perturbation in HS-578T cell line (Tahoe Therapeutics)
